CPC006 VCAP 6H-ct-200783-10.0
Homo sapiens, Enrichr library LINCS L1000 Chem Pert

Set type: genes differentially expressed after treatment with a drug or compound
Resource: https://clue.io/

Up-regulated or higher (198):
TBC1D9B, MAGEB2, ANKRD12, SYNGR3, SLC35E2A, C5, TAF4, CANT1, CDHR1, IGHM, CAT, DNMT3L, CDH15, SLC22A1, C3AR1, SKIC2, INVS, EDEM3, SPINK2, ZNF586, EPOR, HCG4B, RFX1, MPIG6B, TLCD3A,
POLD4, GHR, NREP, CENPC, SRPK3, LOC100499177, BPESC1, EML3, PKP3, ALDOB, WASHC4, EP300, BAG4, P4HTM, PLXDC1, THAP1, KLK3, PMP22, MTHFD2, SRGN, BSPRY, CASKIN2, ITPR2, SYK, BNC2,
RITA1, CYLD, ST3GAL6, SRC, ELAVL1, ATN1, SPPL2B, AASS, XRCC4, GSTA3, LOXL1, TJAP1, ACAP1, ELAC2, APPBP2, CCDC90B, SLC22A5, ART1, RIMS2, SLC25A13, ZSCAN32, TMEM97, CAMKK2, F13B, CHRM5,
RARB, NPBWR2, PLSCR4, OR10H2, ETV2, AKR7A2, OGFOD2, MELK, RGS5, IL17RC, C6orf62, TADA3, ANKRA2, CALM3, SSTR3, ARCN1, SLC38A6, PMPCA, GDI2, CNTN1, CAPN10, AMDHD2, GAPDH, DCUN1D4, CCL25,
ARRB2, ITGB3, SPACA9, DTL, KLHL21, CLN3, SERPINB13, CEP97, KDM4C, EPS8, AURKB, RAD50, CHMP1B, AMT, AKAP8L, AKAP9, BMP3, RFPL2, CTF1, CCDC22, HLA-C, APEH, ERLIN1, CDK16, RNF34,
PLXNA1, PHGDH, ADH5, HNF4G, ATP5MJ, PNLIPRP2, AMZ2, PTK2B, ASRGL1, CTBP1, CACNA1B, CD93, SLC30A10, CYP2U1, HSP90B1, IRS4, NQO1, CAPRIN1, CLEC4A, ERC2, TBC1D1, FN1, ARG2, RPL18, ANK1,
APOE, SQLE, STX1A, HDAC6, CLEC16A, PODXL, HADHA, DAP, CACNA1D, MNAT1, NR2F6, JMJD7, TEX41, ABI2, ZC3H7B, CCNA2, BICD2, HSPH1, SLC3A2, FOXC2, CST5, CENPI, DICER1, ALDH18A1, SLC35F6,
PRX, VWA7, SLC27A3, DPT, CEP170, DAG1, ESRRA, AURKA, PLXNB1, SIKE1, CA4, SOD2, GP2, LAP3, CRKL, CCND3, MBNL1, DIAPH1, MLNR, ABRAXAS2, CD81, XK, POLR3F

Down-regulated or lower (138):
- ABCE1 (ATP binding cassette subfamily E member 1)
- ACAT2 (acetyl-CoA acetyltransferase 2)
- ACSBG1 (acyl-CoA synthetase bubblegum family member 1)
- ACSL5 (acyl-CoA synthetase long chain family member 5)
- ADAP1 (ArfGAP with dual PH domains 1)
- AGK (acylglycerol kinase)
- AGPAT1 (1-acylglycerol-3-phosphate O-acyltransferase 1)
- AHR (aryl hydrocarbon receptor)
- AK4 (adenylate kinase 4)
- AKAP13 (A-kinase anchoring protein 13)
- AKR1C1 (aldo-keto reductase family 1 member C1)
- AKT1 (AKT serine/threonine kinase 1)
- ALG6 (ALG6 alpha-1,3-glucosyltransferase)
- ALG8 (ALG8 alpha-1,3-glucosyltransferase)
- ANAPC5 (anaphase promoting complex subunit 5)
- ANGEL2 (angel homolog 2)
- ANXA2P3 (annexin A2 pseudogene 3)
- AP2S1 (adaptor related protein complex 2 subunit sigma 1)
- APRT (adenine phosphoribosyltransferase)
- ARL4A (ARF like GTPase 4A)
- ASAP2 (ArfGAP with SH3 domain, ankyrin repeat and PH domain 2)
- ATP2A3 (ATPase sarcoplasmic/endoplasmic reticulum Ca2+ transporting 3)
- ATP2C1 (ATPase secretory pathway Ca2+ transporting 1)
- AURKA (aurora kinase A)
- B4GALT7 (beta-1,4-galactosyltransferase 7)
- BAZ2A (bromodomain adjacent to zinc finger domain 2A)
- BCAT1 (branched chain amino acid transaminase 1)
- BCL7A (BAF chromatin remodeling complex subunit BCL7A)
- BICD2 (BICD cargo adaptor 2)
- CAD (carbamoyl-phosphate synthetase 2, aspartate transcarbamylase, and dihydroorotase)
- CALM1 (calmodulin 1)
- CALU (calumenin)
- CAPN10 (calpain 10)
- CAPN6 (calpain 6)
- CCDC30 (coiled-coil domain containing 30)
- CCDC40 (coiled-coil domain 40 molecular ruler complex subunit)
- CD24 (CD24 molecule)
- CD27 (CD27 molecule)
- CDK10 (cyclin dependent kinase 10)
- CDKN2D (cyclin dependent kinase inhibitor 2D)
- CEP164 (centrosomal protein 164)
- CEP57 (centrosomal protein 57)
- CEP72 (centrosomal protein 72)
- CHRD (chordin)
- CLINT1 (clathrin interactor 1)
- CNOT8 (CCR4-NOT transcription complex subunit 8)
- COPB2 (coat protein complex I subunit beta 2)
- CSPG4 (chondroitin sulfate proteoglycan 4)
- DCAF11 (DDB1 and CUL4 associated factor 11)
- DHX29 (DExH-box helicase 29)
- DLGAP1 (DLG associated protein 1)
- DLK2 (delta like non-canonical Notch ligand 2)
- DOCK9 (dedicator of cytokinesis 9)
- DPP6 (dipeptidyl peptidase like 6)
- ECEL1 (endothelin converting enzyme like 1)
- EIF3G (eukaryotic translation initiation factor 3 subunit G)
- ETF1 (eukaryotic translation termination factor 1)
- FBXO11 (F-box protein 11)
- FEM1B (fem-1 homolog B)
- FERMT2 (FERM domain containing kindlin 2)
- FPGT (fucose-1-phosphate guanylyltransferase)
- FXR1 (FMR1 autosomal homolog 1)
- GABBR2 (gamma-aminobutyric acid type B receptor subunit 2)
- GABRQ (gamma-aminobutyric acid type A receptor subunit theta)
- GAL (galanin and GMAP prepropeptide)
- GALR3 (galanin receptor 3)
- GCAT (glycine C-acetyltransferase)
- GPR135 (G protein-coupled receptor 135)
- GRIK3 (glutamate ionotropic receptor kainate type subunit 3)
- GUF1 (GTP binding elongation factor GUF1)
- GYS1 (glycogen synthase 1)
- HAND2 (heart and neural crest derivatives expressed 2)
- HESX1 (HESX homeobox 1)
- HPN (hepsin)
- HS3ST1 (heparan sulfate-glucosamine 3-sulfotransferase 1)
- IER3IP1 (immediate early response 3 interacting protein 1)
- IL27RA (interleukin 27 receptor subunit alpha)
- INF2 (inverted formin 2)
- IREB2 (iron responsive element binding protein 2)
- JADE2 (jade family PHD finger 2)
- KARS1 (lysyl-tRNA synthetase 1)
- KCNJ12 (potassium inwardly rectifying channel subfamily J member 12)
- KCNJ13 (potassium inwardly rectifying channel subfamily J member 13)
- KCNJ14 (potassium inwardly rectifying channel subfamily J member 14)
- KCNK5 (potassium two pore domain channel subfamily K member 5)
- KIAA0509
- LPCAT4 (lysophosphatidylcholine acyltransferase 4)
- LPGAT1 (lysophosphatidylglycerol acyltransferase 1)
- LRPAP1 (LDL receptor related protein associated protein 1)
- MAP2K2 (mitogen-activated protein kinase kinase 2)
- MEIS3P1 (Meis homeobox 3 pseudogene 1)
- MOCS2 (molybdenum cofactor synthesis 2)
- MRPL19 (mitochondrial ribosomal protein L19)
- MTMR7 (myotubularin related protein 7)
- NAV2 (neuron navigator 2)
- NBR1 (NBR1 autophagy cargo receptor)
- NCR3 (natural cytotoxicity triggering receptor 3)
- NPR1 (natriuretic peptide receptor 1)
- NPY4R (neuropeptide Y receptor Y4)
- NRAS (NRAS proto-oncogene, GTPase)
- NUP210 (nucleoporin 210)
- OAZ2 (ornithine decarboxylase antizyme 2)
- PAFAH1B1 (platelet activating factor acetylhydrolase 1b regulatory subunit 1)
- PDE4DIP (phosphodiesterase 4D interacting protein)
- PLK1 (polo like kinase 1)
- PPFIBP2 (PPFIB scaffold protein 2)
- PPIA (peptidylprolyl isomerase A)
- PPP1R17 (protein phosphatase 1 regulatory subunit 17)
- PPP2R5D (protein phosphatase 2 regulatory subunit B'delta)
- PREPL (prolyl endopeptidase like)
- PSMG1 (proteasome assembly chaperone 1)
- RBPMS (RNA binding protein, mRNA processing factor)
- REEP5 (receptor accessory protein 5)
- SESN1 (sestrin 1)
- SKP1 (S-phase kinase associated protein 1)
- SMNDC1 (survival motor neuron domain containing 1)
- SPAG7 (sperm associated antigen 7)
- STC1 (stanniocalcin 1)
- STXBP1 (syntaxin binding protein 1)
- TALDO1 (transaldolase 1)
- TANC2 (tetratricopeptide repeat, ankyrin repeat and coiled-coil containing 2)
- TIMM9 (translocase of inner mitochondrial membrane 9)
- TRAPPC6A (trafficking protein particle complex subunit 6A)
- TSPAN4 (tetraspanin 4)
- YRDC (yrdC N6-threonylcarbamoyltransferase domain containing)
- ZMYM2 (zinc finger MYM-type containing 2)
- ZNF839 (zinc finger protein 839)
- ZNF84 (zinc finger protein 84)
- ZNF93 (zinc finger protein 93)
- ZNHIT1 (zinc finger HIT-type containing 1)
- ZNRF4 (zinc and ring finger 4)
- ZP2 (zona pellucida glycoprotein 2)
- ZPBP (zona pellucida binding protein)
- ZRSR2 (zinc finger CCCH-type, RNA binding motif and serine/arginine rich 2)
- ZSCAN12 (zinc finger and SCAN domain containing 12)
- ZSCAN16 (zinc finger and SCAN domain containing 16)
- ZYX (zyxin)
- ZZEF1 (zinc finger ZZ-type and EF-hand domain containing 1)
